# Progesterone-148 uM in DMSO-Rat-Primary rat hepatocytes-1d

Organism: Rattus norvegicus
Source: Enrichr library DrugMatrix
Set type: genes differentially expressed in rat or human cells and tissues after a compound
Resource: https://ntp.niehs.nih.gov/drugmatrix/

Up-regulated or higher (287):
Skic8, Ndufa3, Pah, Cdh17, Nrbp2, Mterf4, Bola1, Lgals3, Wsb2, Bzw1, Sc5d, Rad23b, Nme2, Coa5, Hmgn1, Tmem128, Ndufs7, Rps10, Calm3, Atp6v1f, Gadd45gip1, Bsg, Tsku, Abhd2, Desi2,
Mrps5, Psma2, Rps7-ps20, Zdhhc16, Bri3, Sdc2, LOC302085, Dgat2, Abcb11, Wdr83os, Casp4, Fbxo6, Mrpl28, Ttc13, Trim28, Vdac2, Ssr2, Sars1, Pigr, Zfp36l1, Mpc1, Pmvk, Man1b1, Carhsp1, Sdhb,
Tst, Rnasek, Akr1c14, Gamt, Tmem150a, Mrpl17, Apoa1, Apoc1, Slc22a1, Rbm10, Dpp7, Mrpl53, Pdcd6ip, RGD1565157, Retsat, Mbd3, Pmm2, Dync1i2, Snw1, Apoa5, Rps20, Tfrc, Cert1, Rps11, Psph,
Fgb, Cmbl, Tmem147, Smpd1, Ndufb7, Tmem11, Nubp1, Ipo7, Pitpnb, Ppp2cb, Manf, Abhd17c, Dalrd3, Atp5mc1, Hp, Tomm20, Jtb, Nop53, C13h1orf115, Rpl10, Yrdc, Gbe1, Zfyve21, Aldh3a2, Nme1,
Comtd1, ARD1, Cyp3a18, Creld2, Dnlz, Ndufb8, Lcn2, Dnpep, Ebpl, Abhd14b, Selenoi, Cops9, Pcbp1, Clta, Fads3, Tmem134, Mgat1, Psat1, Vps29, Hspa5, Stt3b, Cyp3a23-3a1, Fetub, Egln1, Fkbp11,
Uqcrh, Rab17, Ninj1, Alb, Uap1l1, Sdf4, Tprg1l, Cuta, Pole4, Lypla2, Gpnmb, Ube2r2, Atp5f1d, Glod5, Trappc5, Habp4, Pon2, Wbp1l, Cox5a, Tmed9, Trir, Grpel1, Pacsin3, Atp5f1c, Ephx1,
Micos10, Mvk, Samm50, Tbca, LOC120101643, Rpl35a, Cycs, Chmp6, Echs1, Tnfrsf12a, Rpl39, Psmd6, Perp, Atad3a, Ndfip1, Cpb2, Hmga2, Ilk, Cd14, Aox1, Ndufaf8, Cdo1, Pacc1, Stard10, Cyp51,
Vrk3, Rps3a, Rpl32, Atp5pb, Eef1g, Osgin1, Hadhb, Stmp1, Tnfsf12, Dio3, Tarbp2, Comt, Palm2akap2, Rpl10a, Xylb, Cstb, Rpl29, Cth, Rpl23, Iars1, Jagn1, Bcas2, Ndufv2, Map2k5, Timm8a1,
Ppp2ca, Npc2, Olig1, Mal2, Psma6, Mgat4b, Azgp1, Anxa5, Slc3a2, Acaa1b, Ei24, Vps25, Acsl3, Camk1, Hrg, Ppp1ca, Vmp1, Pnp, Dohh, Tram1, Atp6v0e2, Rps17, Acadvl, Spp2, Use1,
Polr2f, Atp6v0b, Mrps12, Shmt2, Hspb8, Armc10, Adss2, Plpp2, Ltap1, Ndufa5, Isca2, Lamtor1, Acly, Tpt1, Tmem205, Brk1, Clp1, Ppm1a, Ybx3, Txndc12, Tubb4b, Etf1, Nit1, Pfdn5, Atp5f1a,
Tacr1, Eef1b2, Wdr13, Cox7b, Popdc2, Wfdc2, Bckdhb, Mrps7, Tmem223, Ndufb5, Sdhd, Tmbim6, Lrrc42, Hspe1, Eif3g, Dennd5a, Rraga, Ybx1, Pgk1, Pold4, Mst1, Rexo2, Rnase4, Sigmar1, Sat2,
Ppdpf, Cisd1, S100a10, Grhpr, Itih3, S100a16, Clpx, Lmcd1, Dnase2b, Gars1, Guk1, Cfi

Down-regulated or lower (313):
Id2, Tsen34, Arl6, C1qa, Kars1, Bpnt1, Gc, Psmc1, Ppp3ca, Psma4, Orm1, Cryab, Sert1, Eif4a1, Cnn2, Sod1, Eif5, Adm, Akr7a3, Copa, Usp5, Sorbs2, Ugp2, Cxcl1, Psmg1,
LOC100125365, Slc22a18, Ube2l6, Slc39a4, Gypc, Ugdh, Fbxo7, Msmo1, Ptgr1, Srxn1, Rps8, Gfer, Bex3, C1qc, Manbal, Cope, Serpina10, Tmed10, Rpl12, Cyp1a2, Mrpl43, Psme2, Ctf1, Tbce, Chmp5,
Clcn1, Cdk11bl1, Acadl, Bach1, Rps6, Gstt3, Yipf5, Prdx2, Cacul1, C4bpb, Golga7, Cnot7, Myo9b, Cxcl9, Atp5po, Mfge8, Csrp1, Cdv3l1, Tent2, Tspan3, Ptprj, Rpl6, Vtn, Selenbp1, Acta2,
C1qbp, Dstn, RGD1563521, Gabarap, Tubb5, Pts, Usp14, Tmed7, Cd74, Plaa, Tomm22, Trim27, C9, Tuba1b, Plat, Rbpms2, C4bpa, Ldhal1, Med1, Irf7, Rnh1, Atosb, Urah, Sox4, Smim14,
Sdcbp, Mrps23, Alcam, Plcg1, Nupr1, Cr1l, Reep6, Adora3, Oser1, Timm10, Nedd8, Pgam1, Hnrnpk, Plbd2, Crot, Psmb3, Ostf1, Mpp1, Cdc42, UGT1A6, Dpagt1, Plk2, Tcp1, Adi1, Klf6,
Churc1, Klc1, Tm4sf4, Atp1b1, Atp5mc2, Rarres2, Mkln1, Zfand6, Atp5mc3, Ca3, Msrb1, Sms, Slc4a4, RGD1309362, Nedd4, Nipsnap1, Serpina3n, Psme1, Srd5a1, Fcgrt, Hmox1, Lyplal1, Pyroxd2, Vps72, Kdelr1,
Acsl4, Psmb7, Map2k1, Apoe, Gclm, Elp2, Adtrp, LOC100910973, Actl6a, Rab6a, Manba, Mgmt, Tmem14c, St3gal6, Tmem222, Apcs, Tjp1, Cfap20, A2m, Fcf1, Ythdf3, Btbd1, Babam2, RGD1561181, Tmem50a,
Pgap2, Cp, Pdlim5, Slpi, Tceal9, Prdx1, Jun, Maob, Arhgap8, Psmc2, Alad, Serpina3m, Tagln, Id3, Phb2, Mrpl10, Copb2, Arf4, Ldhd, Cnn3, Hmgn3, Pdlim1, Hsd17b2, Fhl2, Sptbn1,
RGD1564906, Bud31, Ldha, Copz1, Psma1, Hnrnpm, Anp32a, Ccl2, Xpo1, Pgrmc1, Pecr, Rab5if, Hnrnpa1, Prelid1, Tes, Sh3bgr, Chst10, Ndufb11, Hikeshi, Prps1, Dcakd, Mmp14, Sorbs1, Arl6ip5, Plpp5,
Pttg1ip, Gclc, Clu, Mgst1, Afg3l2, Calm2, Ddx42, Pelo, Ctsf, Stap2, Cxcl16, Sod2, Myadm, Nlgn2, Fabp7, Ccl6, Cops6, Npm1, Snx3, Kmt2b, Tpm4, Acta1, Slc48a1, Serp1, Puf60,
Enpep, Itpa, Grn, Banf1, Cd1d1, Csde1, Fabp1, Abcb6, Kansl1l, Hspa8, Akr1b15, Txn1, Gsta3, Cdh1, Rhoa, Agrn, Ppp2r1b, Cxcl11, Fth1, Col4a5, Cavin3, Dusp3, RT1-Da, Creg1, Psmb10,
Sertad1, Nrep, Bcap31, Pdia5, Rhoc, Asgr1, Psme4, Prph, Ap3m1, C1qb, Hnrnpf, Ddx24, Fam98a, Zeb1, Tyrobp, Rack1, Ccng1, Lsr, Glul, Rbbp7, Smad5, Osbpl9, Gadd45a, Cmc1, Anp32e,
Kcna2, Flna, Decr1, Gstp1, Cyp2c22, Araf, Cnih4, Slc2a1, Sf3b2, Zfp219, Rbp1, Pip4p2, Avpr1a
